# STL336112

Organism: Homo sapiens
Source: Enrichr library Proteomics Drug Atlas 2023
Set type: proteins whose abundance changes after treatment with a compound
Resource: https://www.nature.com/articles/s41587-022-01539-0

Up-regulated or higher (146):
ABCC3 ABLIM3 ADGRG1 ADIRF AGPAT4 AHNAK2 ANGPTL4 ARG2 ARL14EPL ATE1 B9D1 BBS10 BCAM BCAR3 BCO2 C1QTNF3 CCN1 CCN2 CD55 CDKN1A CDKN1B COL13A1 COL6A1 CPA4 CST6
DAP DNAH1 DTX2 DUSP4 DZIP3 ELF3 EMP3 ENOX2 ERBB4 ERRFI1 F13A1 F5 FAT2 FCHSD1 FOSL1 GDF15 GLS H1-0 HECW1 HELZ2 IFRD1 IGFBP6 INHBA ITGA3 ITGB4
JUN KCNN4 KDELR2 KDM6B KLC1 KLF13 KLF3 KLK7 L1CAM LAMB3 LAMC2 LOXL2 LRRFIP1 LTBP3 MCOLN1 MIDN MPZL2 MRPL51 MRPS21 MT2A MVP MYO15B MYZAP NAA80 NDUFB7
NIPA1 NPHP1 NRP1 NT5E OGT ONECUT2 PCDH1 PCGF3 PCSK6 PDCD4 PIGQ PLAU PLAUR PLEC PLEKHG1 PPL PTK2B RAET1G RAP1B RBCK1 RBL2 RHOB RNF223 RPAIN SCNM1
SEMA3B SEMA3C SEMA4B SEMA7A SERPINE1 SHANK2 SLC20A1 SLC37A1 SLC38A2 SLC67A1 SLFN5 SNX19 STC2 STK40 TACC2 TAGLN TGFB1I1 TGM2 THSD4 TIMP2 TIMP3 TMC4 TMEM41B TMEM97 TMOD2
TNFRSF10B TNFRSF10D TNFRSF1A TNFRSF6B TNS4 TP53I3 TRIM16 TUBAL3 ULBP1 UNC13D UPP1 UQCRB UQCRQ VCAN VSIR ZCCHC10 ZFP36L1 ZNF273 ZNF34 ZNF623 ZNF664

Down-regulated or lower (147):
ANKEF1, ANKRD10, ARHGAP19, ARHGEF39, ARID5B, ASF1B, ASPM, B4GALT2, BIRC5, BUB1, C7, CCNA2, CCNB2, CCNF, CDC123, CDC20, CDC6, CDCA2, CDKN3, CECR2, CELSR3, CEMIP, CENPQ, CHEK1, CLSPN,
CMC4, COA5, COQ4, DDN, DEPDC1, DLGAP5, DUSP6, DUSP7, E2F7, EGFL7, EGR1, ENY2, ERVMER34-1, ESCO2, EXO1, FAM111B, FAR1, FBXO5, FOXRED2, FUBP1, GINS2, GLMP, GLUL, GMNN, GXYLT1,
HELLS, HM13, HMMR, HYLS1, IL17RB, JMJD8, KCTD12, KIAA0586, KIF11, KIF20A, KIF20B, KIF22, KIZ, KNSTRN, KPNA2, LRR1, LRRC49, LRRC58, MAFK, MCM10, MCOLN2, METTL6, MEX3C, MIEN1, MIIP,
MTFR2, MYBL2, MYO10, NMU, NOVA2, ODC1, PCLAF, PHKG2, PLD6, PLIN2, PLK1, PROSER3, PRR11, PSRC1, PTAR1, PTTG1, RAB20, RAB26, RAD51, RAD51AP1, RASGRP2, RFLNB, RHOBTB3, RHOQ, RNF141,
RRM2, RTN4RL2, SACK1D, SCARA3, SHCBP1, SHLD2, SHQ1, SIVA1, SKP2, SLBP, SLC39A3, SLC6A6, SORT1, SP100, SPIN4, SRSF8, SSNA1, SUV39H1, SYTL3, TACC3, TANC2, TDRD6, TGFBR1, THEMIS2, TIMM8B,
TK1, TOP2A, TP73, TTK, TTPA, UBE2L6, UBE2S, UBE2T, UBL5, UCK2, USP18, USP22, USP37, WDR76, WEE1, ZIC2, ZNF2, ZNF544, ZNF557, ZNF57, ZNF776, ZNF92
